Organism: Homo sapiens
Source: Harmonizome dataset LINCS L1000 CMAP Signatures of Differentially Expressed Genes for Small Molecules
Set type: small molecule perturbation
Association: gene-small molecule associations by differential expression of gene following small molecule perturbation
Measurement: gene expression by L1000 assay

Increased expression (529):
TMOD1, FBN1, EFEMP1, NPTX2, PSENEN, RAI2, CLIC5, IFITM3, MME, AP2S1, RRAGD, GFUS, CADM1, SFTPB, PDZK1, TNFAIP3, BSG, GNG11, DNPH1, HEXB, SERPING1, ELF3, NR4A2, CLCA1, MXI1,
LAMC1, P4HTM, DDX17, LYN, NOTCH3, PCOLCE, ENO2, PECAM1, TTC3, TSPAN7, JUND, CXADR, PIGT, NQO2, SERPINF1, SH3BGRL3, SYNGR3, ACP5, TXNIP, FOLR1, IDS, CLU, GUCY1A1, TUSC3, COXFA4L2,
OLR1, APLP2, ANGPT1, PILRB, BAG1, SGCB, ADH1B, FAM20B, CERS6, EPCAM, HLA-DQA1, GSTM3, POLR2E, FOS, SLC6A8, NT5DC2, DYNLT3, TCTA, NDUFA1, RETREG1, QDPR, COPZ2, ZSCAN18, DDOST, FRZB,
SLIT2, SFTPA2, MAGEA6, PIK3R1, SCD, KCNK3, INHBA, SFRP1, CLGN, CFI, FRY, TCTN1, FHL1, MMP19, NR1D2, F8, CPE, HLA-G, ZNF331, TNFSF10, CAV2, COL6A1, RGCC, FGFR1, MAGEA3,
TPGS2, AIDA, GUK1, CTBS, ZBED2, RTN1, EIF5A, TMEM259, PRPF4, DNAJC12, GAS6, HBE1, WFDC2, LITAF, CXCL13, ALDH5A1, IFI44L, SLCO1B3, CSF2RB, UBE2B, REG3A, ITM2C, SPARCL1, SULF1, CD38,
AQP1, VEGFA, GSN, VTCN1, CD36, BANK1, PAMR1, IFI30, GNAI1, CCL4, GHR, VAV3, CYBRD1, TMBIM6, VARS1, FMO2, EGR1, 1060P11.3, SHC1, CPVL, SSR4, ECM1, OAT, ELANE, PALLD,
CALU, CD4, FAS, HLA-DMA, NUPR1, TPP1, CXCL9, DNM1, PRR7, ARL3, TYROBP, EPAS1, PDGFRL, CCL8, NFAT5, SRPRA, CP, AKR7A2, GUSBP3, CHMP1B, CCN2, PDCD4, FPR3, PHACTR2, SIK1,
CYBA, MMP9, CRIM1, COL18A1, DAZAP2, TGFB1, GADD45B, NAT1, PDGFD, RBKS, IGFBP3, GLUD1, MDH2, ANXA9, FLRT3, ACKR3, NDFIP1, SCGB1A1, ROBO1, CAV1, HGF, COL5A2, G6PD, LAPTM4B, RPS5,
GNS, ALDH1A2, C3, CCL20, RBP1, FAM162A, FGG, PTGS1, KCNJ2, MEIS1, EGFL6, ALDH2, SLC37A4, RABAC1, TMEM176A, TSKU, ATF3, SCD5, AOC3, WASF3, SELENBP1, TDO2, C7, NR4A1, IGF1,
DST, LOX, CFH, REG1B, GCLC, ST13, BBLN, IFIT1, AHCY, CKLF, CLCN3, SCPEP1, SCNN1A, ORM1, EPB41L3, AOX1, BBOF1, IDO1, LAMP2, CTSO, CAPN1, ALDH1A3, PPT1, FGFR3, NID2,
KDELR2, KLF9, NR1H2, ADH1C, LPAR2, MEOX2, CFD, FBLN1, QPCT, IL13RA2, HLA-DPB1, PRKCI, IGFBP2, CD47, ADIRF, SCG5, HLA-DPA1, MATN2, DIO1, PCOLCE2, ALOX5, TRA2A, VAMP7, PRAME, RNF130,
RHOC, IL1R2, MAGT1, XYLT1, SERPINA5, DSP, CILP, EIF4G3, GAA, TFPI2, PLAGL1, ATP2C1, NIBAN1, MFAP3L, DICER1, HMGN4, RGS16, PDK4, COLEC12, CD52, PTPRC, ITM2A, GULP1, CDH6, MDFIC,
NTS, ENPEP, IGHM, SERPINE1, MT1E, DCTD, FKBP1B, UBE2M, VWF, RGS5, TGFA, TMEM47, HCAR3, TIMP3, ZNF318, RAB31, CTTN, R3HDM4, HMGN5, ME2, SH3BGRL, NMU, TPM2, ADGRF5, SH3GLB2,
LEPR, CCN1, GRB14, PDIA3, GUCY1B1, BSCL2, IFI44, BNIP3L, PLS1, THY1, SEMA3C, ANXA4, TGFBI, AKR1C1, TCF4, IL6ST, CLIC4, YIPF5, ITGBL1, CLCA4, HLA-C, MAOB, EYA1, F13A1, EXPH5,
ZNF467, FOXF1, ADIPOR1, COL14A1, ADA2, CYP4B1, SFTPC, SSBP2, POMGNT1, COL6A3, OLFM4, SFRP4, RNASE1, BEX1, ALDH1A1, XAF1, ATP6V0B, PSPH, MAOA, SORD, ISYNA1, ADCY1, IFITM1, TMEM38B, FGF13,
HSPB8, SELENOP, LTB, NR4A3, ALG13, DEFB1, NUCB1, RSAD2, MXRA7, CD46, ALDOA, EDNRA, GPX3, MBNL2, AKR1C2, CD200, NLRP2, FOSB, DUSP1, CSRP2, MXRA5, NAPA, EPHX1, COL11A1, IL1R1,
XIST, METRN, MUC16, CRTAP, TWIST1, GATM, MCUR1, MAN1A1, SLC39A8, ESR1, UQCRQ, PLS3, HEXA, BLNK, MEIS2, DNAJC6, UCHL1, FAM149A, MAN2B1, CKAP4, CETN2, PRKAR2B, GRN, CHST1, CTSB,
COL1A2, IRX5, LCN2, CXCL2, CD59, CTSD, WNT5A, ATP2B1, RARRES2, COL3A1, CCL19, SNX10, TMEM14B, IDH2, TPD52, GBP1, STC1, SCARB2, ID4, CYCS, TAGLN2, F12, PLD3, GPM6A, SERPINA1,
ENPP2, LTBP1, LAMP1, TGM2, EGR3, SYT1, GCG, SERPINI1, TBC1D9B, CXCL8, TSPAN13, LRRC17, FECH, WSB1, TRAK2, NPR1, NR2F1, EVL, GNB5, ADAMTS1, GPNMB, SPINK2, RELN, PLVAP, CLIC2,
AGPAT1, ATP6V1D, LDOC1, ITGB5, FUCA1, ANPEP, MN1, COL1A1, KDELR1, ADD3, LAMP3, PROS1, SLC1A4, AMFR, CNOT4, NME4, AP3S1, SDC2, TMT1A, SEL1L3, SERPINA3, REG1A, TRBC1, FGA, MLF2,
ATP5F1D, IKZF1, PGGHG, IFITM2, GSTA1, DSE, ZNF148, CPM, PRAF2, FLRT2, CTSS, TWF1, KRT4, TBX2, CXCL10, CES1, C4BPA, PERP, SPP1, ANXA1, PLAAT1, RHOQ, TMEM106B, CFB, CALD1,
HLA-DQB1, PHKB, H1-2, ISCA1

Decreased expression (300):
ZFP36L1, CDC123, TIAM1, TTN, S100A7, MTERF3, IGL, HOPX, PTPRN2, AKAP1, USP22, GPATCH8, RBM34, BTG1, CRNKL1, CX3CR1, CEACAM1, RBM39, TLE1, MKNK2, SRSF1, DNAJA1, SPINK1, LBR, PACSIN3,
HNRNPDL, TNPO1, MRPS30, FOXO1, PKP1, PMP22, KDM3A, TXLNA, ATP1B1, DPYSL2, CEACAM6, SNRPB, CCNG2, RAE1, IRS2, MARCKSL1, TSC22D2, KRT6B, CREB1, TCN1, RAD51C, DUSP4, NXT1, GALNT6, ABCF3,
CALML5, IMP3, KIF14, HNRNPA1, CD164, DKK1, CSTF1, NOL11, SDC4, ARHGEF3, TM4SF1, COX7A1, PHLDA2, UPP1, GTPBP8, TIMM9, S100A9, SMAD1, DHX15, APOBEC3B, PSCA, HOXA10, MAPKAPK2, ADO, ARF6,
CBR3, KIF20A, SLC35F2, NUP62, SLC43A3, VGLL4, POU2AF1, RNPS1, SOX9, TFF2, HSPA2, MYBPC1, MGLL, SOBP, ZDHHC7, SLC1A1, TMPO, RAN, ECD, SEC23B, RIN2, SRSF2, PI3, RAB14, HSPA8,
MAT2A, CCNA2, KRT17, EXOSC4, SPRR1A, ADRB2, MAVS, CEACAM5, POLE2, SLC5A3, ITPKB, NRN1, CDC20, ATMIN, IDI1, PPARG, AHNAK2, ZFP36L2, RASA1, MKKS, RREB1, JMJD6, FABP5, DUSP7, GCH1,
UTP3, S100P, RGS2, SLC38A2, TOMM70, FOSL1, PMM2, NSFL1C, CHST2, CCNB1, EIF5, SPRY2, PLCXD1, SERPINB5, RIOX1, TSPAN8, PHLDA1, CA12, SMC4, RAP2B, CDC25A, PLK1, MAP4K4, TMX4, MSANTD2,
RPL36AL, TACSTD2, PLIN2, HSPH1, TGFBR2, TMPRSS4, KRT14, CDC25B, CDKN3, NQO1, WEE1, YTHDF1, PNP, PPFIBP2, METTL3, ARMCX6, KRT7, NMI, FABP4, S100A12, MAL, TMEM97, SUV39H1, RPS11, ENC1,
DLGAP5, BIN1, PRP4K, CDCA4, MED17, SRGN, ZMYM2, GPX2, HES1, AKR1B10, H2AX, TOB1, HSPA1A, PCDH9, FN1, COG2, AMD1, LDLR, SNX5, CDC42EP4, HSPA6, MALL, PUF60, RRM2, CASP7,
KRT81, RDX, USP1, PTPRE, PCLAF, MPRIP, MELK, CTBP2, AP1S2, IDH3B, SYNCRIP, SLC12A2, FERMT1, YBX3, SMCO4, RAB4A, ZNF266, TFF1, GYG1, TUBB4B, VCAN, FEZ2, CAVIN3, IMPA1, GABRP,
TACC2, NOTCH2, CRK, DNAJB1, KANK1, RFTN1, UBE2C, JPT1, PLAU, WDR6, HMGCS1, ACBD3, NUP85, ABCC3, KRT19, BAG3, CDK1, KRT15, PARP2, CD58, GINS1, CANT1, PSMD11, APEX1, CALML3,
ZBED5, BLCAP, NOP56, BASP1, CHORDC1, RPL10, TRAPPC3, TFAP2C, HSD17B2, SOX4, CCNB2, MARCKS, USP7, SLC20A1, FHL2, KEAP1, TFF3, S100A10, ELF5, RNMT, TYMS, EPHA3, PANK2, ZNF185, FEN1,
LIPG, MUC5B, SLN, LTF, TUBA4A, DUSP6, PCNA, AURKA, SFN, KCNN4, OXA1L, CD24, TSPYL5, NR2F2, UGT2B17, ACTA1, GSPT2, MAPK6, NGDN, TXNDC9, SLCO4A1, NES, GDF15, SCGB2A2, SNRPB2

Gene list: BRD-K79090631_CGP-60474_PC3_24_h_1.11_um
